Suz12 KD mouse GSE31008 sample 1326
Mus musculus, Enrichr library Gene Perturbations from GEO

Study: GSE31008
Set type: genes differentially expressed after knockdown, knockout, mutation or overexpression of the named gene
Resource: http://www.ncbi.nlm.nih.gov/geo/

Up-regulated or higher (165):
Mpped2, 3110076C19Rik, Camk2n1, Kcnj11, H1f5, Cyp2ab1, Ubl4b, Gm4814, Lrrc75a, Bbx, C1qtnf9, Or10aa1, Atxn7, Cacna1i, H2ac4, Bmi1, Cyp4a29, Notch4, Gk2, Abca17, Ncr1, Ankdd1a, Hmga2-ps1, Hmga2, Ttc6,
4930546C10Rik, Igf1os, Laptm5, Ccr8, Prkch, Aldh1b1, Fzd1, 5730405A10Rik, Tmem42, 4930481B07Rik, Ffar2, D430020J02Rik, Sycp1-ps1, Mtrfr, B3gnt7, Meis2, Btla, Cts7, Myo15a, Gm57858, 4933406I18Rik, Dio3os, Il36a, Gclc, Slc43a3,
Bach1, Id4, 1700041B01Rik, Lmnb1, Slfn14, Igsf6, Lcp1, Izumo3, Avpr2, Spop, Or13c3, Nkrf, Lrrn4, Eif4ebp2, AW556556, Tbx18, Gm3234, Peg10, Ankrd26, Celf3, Unc13c, Rnf128, Mbl1, Malat1, Nrk,
Fabp9, Art2b, Zfp36l3, Tnrc18, C77370, Kcnj12, Mapkbp1, Srp54b, C530005A16Rik, Smco2, A630001G21Rik, Ppifos, Cabp7, Igsf5, Fus, Wfdc2, Acbd3, Kat6a, Ucn3, Tg, Ccdc141, Ube2o, 1700052I22Rik, Lax1, Hand2,
Gdf6, Prdm16, Gm7715, Gm5067, Or7a35, Hrct1, Or52ac1, Magea8, Dlx6, Fancm, Kdm4a, C030041B07Rik, Ngp, Gpr183, Zbtb38, Ckmt2, Pfdn1, 9630019E01Rik, Irf2bpl, Gypc, Or5l13, Chd3, Mmgt2, Tmem143, Hdgfl1,
H2-T3, Xpnpep2, Mideas, 4933412E24Rik, Bms1, Dsc1, Rhag, Klra10, F830010H11Rik, Map1b, Slc39a5, Garin3, Xaf1, Ccdc121, Or7g25, Atxn7l3, Htr5b, Ajap1, Tasl, Fign, Rn18s, Or4k49, A4gnt, Ckap4, Nhlh1,
Ppm1l, Gtpbp4, Mmp14, Msc, Or2h1, Sp4, Rock1, Eomes, Lalba, Ammecr1, Ccl21a, 5730585A16Rik, Pkdcc, Gpc2, Ppy

Down-regulated or lower (435):
Trav14n-1, Or51q1c, Gm9801, Krtap4-13, Tal1, Ddn, 4930448O17Rik, Or4f14, Eln, LOC102640619, Or8a1, Lpar5, Or4c121, Ccdc187, Serpinb9e, Vmn1r230, 4933427E11Rik, Hamp2, Ghrh, Or1j10, Or12d13, Or7a39, Or5a1, Vmn2r5, Or2a20,
Or12j3, Gm16367, Agtr1b, Or4c112, Gm13522, Gpr21, Prr27, Or4c116, Foxf1, Myoz3, Or51d1, Fpr-rs3, Ugt2b38, Rbm15, Gsg1, Prkcg, Slc22a30, Or10h1b, Neu2, Ptchd1, Or2bd2, Taf7l2, Prss33, Sfrp5, Fbxw18,
Htr1d, Upk3bl, Irf6, F11, Magea7-ps, Or4k39, Gjc2, Or2w4, E230025N22Rik, 1700031A10Rik, Or11g1, Prrt1, Krtap19-9a, Hcn4, Gpr153, 4930526F13Rik, BC048671, Sebox, Vmn2r30, Card14, Klk1b24, Prss22, U90926, Or5d38, Aoc1l2,
Or55b4, 2310079G19Rik, Or12k7, Themis3, Vmn2r115, Cd300ld3, Ssu2, Fbxw19, Uts2r, Pigt, Lgals6, Or2av9, 2900064B16Rik, Or4e2, LOC102633112, Tmem247, Or5p51, Ifna5, D930028M14Rik, A730094K22Rik, 4930412F09Rik, Clcnkb, Alyreffm10, Rasl12, Lrrtm1,
Pate5, Pex5l, Plac1, C87499, Gbp5, Dll1, Zfp874a, Or2ag12, Or4c103, Tmem52, Vmn1r195, Guca1a, Gadd45g, Fshb, Usp17la, Mid2, Pramel39-ps, 3930402G23Rik, 4933406C10Rik, Or5d47, Hhipl2, Or4k40, Csn1s1, 4933434P08Rik, Or12e13,
B430319H21Rik, Serpinb6b, Klk1b9, Or6c3, 1700020L24Rik, Or5p59, E130101M22, Or5a3, Kcnip1, Or14c41, Serpini2, Or2a25, Urad, Lce1i, Suz12, Sult1d1, Vmn1r51, Or2z9, Paqr6, Spmip8, Sfrp4, Lrrc23, Rbbp8nl, Sp7, Adra1d,
Or5b102, Fstl4, Ncan, Or5b123, Krtap9-20, Ighv6-6, Ankrd63, Sp5, Nxph4, Pla2g3, 1700018L02Rik, Or52e7, Bnip5, Unc5a, Tcl1b3, Or2c1, Vmn1r227, Atp6v1e2, Clec2e, Scgb1a1, 9530036O11Rik, Casp12, Or4c110, Msantd5f6, Or51v14,
Ghrhr, Eif1ad7, Or4p20, Cygb, Or5k17, 1700010L04Rik, Ndrg2, Or8b55, Sgcg, Smim45, Pcdhb18, Duoxa2, Atp4b, Pcdha6, 5033418A18Rik, Taar9, Klk9, Or7g30, AW495222, Ankrd55, Cnfn, Or13j1, Or1p1, Apoa4, 4933432I09Rik,
4930515G01Rik, Gm10165, Gm9779, Or2z2, Dvl3, Or52a33, Dok7, Or2t26, Tcstv1a, Brd8dc, Or5p6, Ighg3, C130076G22Rik, Or1j18, AU018091, BC061212, Slurp1, Tcstv2c, Reg2, Tspo2, Or51ah3, Lhx5, 5830418P13Rik, Tpcn2, H2ab1,
2810427C15Rik, Tas2r118, Slc32a1, Casp14, Vmn1r76, Taar2, 2310058N22Rik, Itih1, A830092H15Rik, Nyap1, Prdm6, Gm3893, Depp1, Or5m13b, Tnf, Iglon5, Serpina3m, Catsperg1, Or1n1b, Best2, Redrum, Dand5, Mc4r, Dkk2, Cyp46a1,
Lce1l, Nlrp3, Cyp3a41a, Ccdc88b, Fcer1a, Gprc5d, Vmn1r89, Krtap13, Or4g17, 4930449C09Rik, Aoc1l3, Pdc, AU021092, Kap, Defb34, Or6c2, Olfm2, Or2t45, Vmn1r82, 4930540E01Rik, Mageh1, Or10g9, Actl7a, A430060F13Rik, Gltd3,
Gpihbp1, Or3a1d, Or8b12i, Haao, Vmn1r216, Chrnb2, Sh2d7, Gimap1, Timp4, Clec18a, Or12j5, Zscan4c, Gabrp, Bsnd, Or6b13, Or2ak6, Or7g32, Nkx1-1, Hbb-y, Alx3, 1500015L24Rik, Gm4736, Ctsg, Padi6, Or13p5,
Or1j13, Or6p1, Vmn2r42, Cend1, Spaca5, Or8s10, Nlrp1a, Or51q1, Or1r1, Shprh, B230118I11Rik, Rhbdl1, Aldh1a1, Or51aa5, Or13l2, A930005C09Rik, Lrg1, Skint11, Tex44, Or4x6, Or5g27, Or10h28, Tcl1b4, Klra21, Gm15850,
Or5ac21, 5033421B08Rik, Flt3, Or4x13, Cst5, Acd, Epm2a, Ctse, Or9a4, 5830468F06Rik, Tmem255a, LOC625240, Vmn1r231, Pnma8a, Acsm3, Ror2, St8sia2, Fev, Or8d2b, Or11j4, Tlr5, Or10am5, Krtap4-16, Odf4, Cela3b,
Vmn1r43, Fgd3, Npr1, Tcstv3, Slc22a1, Kcnk3, Hsd3b1, Mpo, Adgrg5, Oscar, Ggn, Cfhr1, Or10q3, Cdkn1c, Or6ae1, Cyp2d9, Or2t1, Krt5, Pax9, Msantd5f1, Vmn1r201, Or5t9, Cldn14, Or11g24, Or6a2,
Or5k3, Slc39a2, Tat, Or5aq7, Or6c216, Or4k15c, Foxn1, Dnaaf6, 2610035D17Rik, Or10d1b, Akr1c6, Fosb, Ackr1, 6430519N07RIK, Camk1g, Grin3b, 4932435O22Rik, Rnf148, Or2a51, Cimip2c, Or8g2, Or1e1f, Atp7b, Serpina3j, Pcp4l1,
Or5d18, Or51a8, Or52h2, 2210019G11Rik, Or5p80, Eps8l3, A530013C23Rik, Cyp4a14, Mdfi, 1700113H08Rik, Ampd1, 4930488L21Rik, Hoxb7, Sprr2g, Zfp932, Galp, C2cd4a, Or13a27, Or5ak4, Il21r, Tm4sf4, Pnliprp1, Serpina1d, Or1q1, Vmn1r62,
Cyp4a12a, Or5m5, Elfn2, Adam3, Akr1c21, Gm10759, Hoxc5, Rps15a-ps4, Vmn1r236, Psors1c2
